Organism: Homo sapiens
Source: Enrichr library RNAseq Automatic GEO Signatures Human
Set type: genes differentially expressed between conditions of a GEO RNA-seq study

Up-regulated or higher (250):
SLC38A11, TSPAN14, VWA5A, BEX3, CYB5R3, C12orf75, AVPR1B, TLE2, PAIP2B, SCG3, DMXL2, GCLC, FAM171B, TRIM9, STMN3, RTL5, ZNF618, GYG1, PDK3, KCTD12, TPPP3, HOXB8, MEGF9, NEUROG2, CEACAM5,
SCG2, UCP2, RGS7, SCGN, PDK4, GCG, ASCL1, COL28A1, DLG4, QPCT, HS2ST1, TMOD2, UCN3, RFX3, CLSTN3, IDS, FAM135B, GDI1, BSN, CBLN4, GCH1, MTSS1, SNRPN, CDC42EP3, TBCB,
SMIM10L1, CELSR3, TUBA1A, NRSN2, RTN2, ABCC8, BCL9, RGS4, STXBP1, GPR119, ADCY1, ELL2, LAT2, ZFYVE9, KCNH2, PCSK1, MFGE8, CPB1, TMED8, SCRN1, RAP2A, ANXA6, NUDT4P2, FGF9, THBS4,
CACNA2D1, TERF2IP, SCAMP5, SUCO, PRKAB1, LRRC49, RPS6KA3, GDF11, METRN, BAIAP3, RAP1GAP2, APLP1, PAPPA2, ARL3, SERPINI1, NECAP1, NTS, GNG4, PPL, PDE2A, ETV1, CLMP, RAB3B, DENND4A, SCG5,
HOXB9, BEX4, MAP2K6, TMEM63C, COL2A1, RTL6, LIMS1, GNG2, SEC11C, GLUL, VIM, CACNA1C, GSTA4, PELI3, RHBDD2, ASPH, EID1, TMX4, PIR, ACADM, CALY, GNAI1, CDCP1, RP11-40A7.2, USP11,
SMARCA1, ATP6V0E2, STK32C, RAP1B, EMC10, CAMK2B, MYL6B, ST18, RANBP2, TCEAL4, LRP11, HSBP1, CACNA1A, TGM3, CELF3, GOLGA7B, KIT, ARL15, BEX1, STX1A, PAM, PRPH, MOB1B, SRCIN1, INA,
PLEKHB1, VEGFC, IGSF10, SYT13, TAGLN3, RET, BAALC, OBSL1, SYP, MAP1B, RUNX1T1, MINDY3, SPRING1, KIF5C, MAPK8IP2, SERINC1, BBLN, SSTR5, CRMP1, ALDH4A1, ST3GAL4, TMEM200A, KIF1A, PROM1, ARFGEF3,
PAX6, STXBP5, ZNRF2, PRKAR1A, NAV1, RCAN3, ARNT2, KSR2, FEV, VWA5B2, AMOTL1, NFASC, PROX1, LYSMD2, TNR, RIMBP2, INSM1, VGF, MOAP1, NUP210, CELF2, CPE, FGFR1, GNAO1, PVR,
ERO1B, PRR36, RTN1, PCSK1N, PTPRN2, ATP6V1A, FBXW8, ANK2, AP3B2, NUDT4B, OSBPL10, ARX, MAPRE3, FBXL16, NUDT4, ATP2B4, MDK, DDC, AGFG2, NRXN1, S100A13, QDPR, CPLX1, CXXC4, RADX,
PALM2AKAP2, TIMP1, PEG10, ZNF467, PPY, HIPK2, SFMBT2, SATB2, TUBB3, WSB2, PYY, LFNG, GNAI2, MYEF2, BEX2, PJA1, SVOP, CRYBA2, ESYT1, MAPRE2, DZIP3, MAGED1, LRFN2, CBX6, DPYSL2

Down-regulated or lower (250):
TMC5, BCL2L15, SYNE2, MNMIP1, TNFSF15, EREG, PARD3, HNMT, FAM111A, YAP1, GSDMB, IGF2BP2, NR1I2, RAMP1, DDX11, EGFR, C17orf78, ADAMTSL5, PTPN14, MICALL2, CHPT1, SMC6, CARMIL1, BLNK, CDR2,
RNF19A, BARX2, PLEKHS1, DGKD, MTUS1, GGT6, GABRE, CAMK2G, EHD1, CNKSR3, NPNT, CEBPA, POLE, ADGRG7, PATJ, CDC42EP1, PID1, ADGRG6, PDLIM2, LARGE1, TLN2, BAZ1A, RUNX1, TCIM, TRIM5,
FAT1, ZC3H12A, GASK1B, ACSS2, INAVA, CMBL, GEN1, ARHGAP26, MELTF, ZFP36L2, TMEM63A, HPGD, ZFP36L1, SLC35A3, JDP2, PXMP2, NPC1, SH3RF2, GATA6, MB21D2, DNMBP, SLC52A3, FLNB, ERBB2, PDLIM1,
CYTH3, TCF19, ZBTB45P2, XYLB, TMPRSS4, RAB11FIP4, RP11-467J12.4, CDC42EP5, TTLL5, ANKMY1, MYOF, TIAM2, MBOAT1, AHNAK, PHKA2, PLCE1, RFLNA, KCNK5, REST, TNFRSF21, LRRC1, ATXN1, EXT1, BCL2L14, SRI,
RASEF, ALS2CL, SH2D4A, BMP2K, MROH6, GALM, ROCK2, DOCK5, TOB2, C6orf132, DTX2, KIF13A, CPT1A, ACSS1, DTX2P1, EPS8L1, KIF1C, COL5A3, ITGB6, MOB3B, ARHGAP21, BOD1L1, TMEM106C, SULT1A3, ARHGEF34P,
AREG, DENND1B, CLMN, OSBPL1A, NR1H4, ORC6, LITAF, PODXL, ACOT9, MAST2, UGT1A6, PLA2R1, PALS1, PLCB3, TONSL, ANO9, PAPSS2, IFITM1, PTPRH, TYRO3, RIN3, PKP4, MAP3K14, BNIP5, PRRG4,
SPNS3, WWC1, USP31, SORL1, GALNT6, DIAPH1, MGME1, CASP1, PDE5A, SVIL, TRIP10, C1orf21, ESPL1, CA12, FREM1, FRAS1, MAT2B, ASAP2, RIN2, MYO5C, MOCOS, GALE, ITSN1, ABCC3, NFIB,
ESCO2, PLEKHG1, CABLES1, P2RY2, MYRFL, PLBD1, SGK1, EPAS1, CHAF1A, HKDC1, KLF9, CDCA3, DAB2IP, CXADR, AUTS2, TJP3, HIVEP2, D2HGDH, KIZ, PPARD, COL4A2, CASP10, BMAL2, TANC1, GABPB2,
MYH14, CLCN2, CYP3A5, NABP1, MTMR11, CPSF1, FUT8, PTPRK, ARHGEF26, POLE4, LIG1, CEP95, LMTK1, ANXA13, HEPH, CHP2, C19orf33, LENG9, GRHL2, SPATA13, GPSM2, NGEF, SLC6A20, LGALS9, AMOTL2,
DTX4, SACK1H, ZNF701, FAR2, ITPKA, VIPR1, PRKX, MUC12, DLC1, ACKR4, CLDN15, NR5A2, SEMA3C, SLC3A1, TLE4, PRAG1, HDHD3, CPAP, PITPNM2, DAPP1, GALNT3, SACK1B, SHANK2, CTSS, CCDC9

Gene set: Intestinal Organoid Transcriptomic Profiling GSE148224 1
Study: GSE148224
